# LJP005 MCF7 24H-mitoxantrone-0.12

Organism: Homo sapiens
Source: Enrichr library LINCS L1000 Chem Pert
Set type: genes differentially expressed after treatment with a drug or compound
Resource: https://clue.io/

Up-regulated or higher (60):
- ABCG1 (ATP binding cassette subfamily G member 1)
- ADIRF (adipogenesis regulatory factor)
- AGR2 (anterior gradient 2, protein disulphide isomerase family member)
- AIM2 (absent in melanoma 2)
- ALDH1A3 (aldehyde dehydrogenase 1 family member A3)
- AMIGO2 (adhesion molecule with Ig like domain 2)
- AREG (amphiregulin)
- BIK (BCL2 interacting killer)
- C2CD2 (C2 calcium dependent domain containing 2)
- CDKN1A (cyclin dependent kinase inhibitor 1A)
- CEACAM6 (CEA cell adhesion molecule 6)
- COL11A1 (collagen type XI alpha 1 chain)
- CYFIP2 (cytoplasmic FMR1 interacting protein 2)
- DDB2 (damage specific DNA binding protein 2)
- DDIT4 (DNA damage inducible transcript 4)
- DHRS2 (dehydrogenase/reductase 2)
- DKK3 (dickkopf Wnt signaling pathway inhibitor 3)
- ERBB2 (erb-b2 receptor tyrosine kinase 2)
- FGF13 (fibroblast growth factor 13)
- FXYD3 (FXYD domain containing ion transport regulator 3)
- GADD45A (growth arrest and DNA damage inducible alpha)
- GSTM3 (glutathione S-transferase mu 3)
- ID1 (inhibitor of DNA binding 1)
- IER5 (immediate early response 5)
- ITGA3 (integrin subunit alpha 3)
- ITGAV (integrin subunit alpha V)
- LAMC2 (laminin subunit gamma 2)
- LXN (latexin)
- MAF (MAF bZIP transcription factor)
- MARCKSL1 (MARCKS like 1)
- MIR22HG (MIR22 host gene)
- MXRA5 (matrix remodeling associated 5)
- MYLIP (myosin regulatory light chain interacting protein)
- PDGFA (platelet derived growth factor subunit A)
- PHLDA2 (pleckstrin homology like domain family A member 2)
- PLAT (plasminogen activator, tissue type)
- PLEKHF2 (pleckstrin homology and FYVE domain containing 2)
- PMEPA1 (prostate transmembrane protein, androgen induced 1)
- QPCT (glutaminyl-peptide cyclotransferase)
- RFX5 (regulatory factor X5)
- RPS27L (ribosomal protein S27 like)
- SAT1 (spermidine/spermine N1-acetyltransferase 1)
- SELENOP (selenoprotein P)
- SEMA3C (semaphorin 3C)
- SESN1 (sestrin 1)
- SNAI2 (snail family transcriptional repressor 2)
- SPATA20 (spermatogenesis associated 20)
- STAT3 (signal transducer and activator of transcription 3)
- TBX3 (T-box transcription factor 3)
- TCIM (transcriptional and immune response regulator)
- TM4SF1 (transmembrane 4 L six family member 1)
- TMEM59 (transmembrane protein 59)
- TMEM87A (transmembrane protein 87A)
- TOP1 (DNA topoisomerase I)
- TOX3 (TOX high mobility group box family member 3)
- TRIM22 (tripartite motif containing 22)
- TUBB2A (tubulin beta 2A class IIa)
- UBXN4 (UBX domain protein 4)
- YPEL5 (yippee like 5)
- ZMAT3 (zinc finger matrin-type 3)

Down-regulated or lower (144):
DLGAP5, CENPU, NCAPH, PCLAF, DTL, SHMT2, TYMS, ADD3, KIF15, NFIB, CHEK1, CBX5, OIP5, KIFC1, KIF20A, CDC45, IMPA2, CDT1, SMC4, RFC2, FABP7, SHCBP1, ASPM, GAL, CDKN2C,
HELLS, PIMREG, SLN, GINS2, CEP55, CDK1, DHFR, SKP2, RRM2, CENPA, BARD1, AURKA, TACC3, ATAD2, KIF18B, MAD2L1, MCM6, SMC2, POLE2, ANPEP, PHGDH, EXO1, FANCG, NUSAP1, DSCC1,
CDKN3, CHI3L1, NEIL3, SPC25, UBE2C, PBK, CCNA2, APOBEC3B, MCM5, LMNB1, MKI67, OLFM1, MCAM, TPX2, ZWINT, TRIP13, PRIM1, SPAG5, MCM7, TIMELESS, CA12, CCNF, HMGB2, CDC25A, SUV39H1,
RRM1, NCAPG, YKT6, NCAPG2, HMGB1, ESPL1, PLK4, NSD2, RAD51AP1, GINS1, STMN1, GTSE1, ZWILCH, CDCA8, TROAP, LBR, DBF4, PTTG1, NCAPD3, NEMP1, MCM3, GAS1, SOBP, CCNB2, HMMR,
FOXM1, RNASEH2A, RACGAP1, RFC4, RAD51, KIF23, KIF11, BIRC5, BUB1, CDC6, MYBL1, RFC3, MTHFD1, CENPN, LTF, PARP2, PRC1, TUBB, DPYSL2, AURKB, DDAH1, MYBL2, NDC80, MELK, ASF1B,
PLK1, FBXO5, KIF4A, FEN1, CENPF, RMI1, CDC20, TTK, MCM10, DNAJC9, CDCA3, FANCI, TOP2A, HJURP, MCM2, TK1, TMPO, MCM4, NEK2
